# hepatitis C DOID-1883 human GSE20948 sample 599

Organism: Homo sapiens
Source: Enrichr library Disease Perturbations from GEO
Set type: genes differentially expressed in disease samples or models against controls
Resource: http://www.ncbi.nlm.nih.gov/geo/

Up-regulated or higher (295):
AADAC, AARS1, ACSL3, ADSL, AFP, AGT, AHSA1, AIMP2, AKR1B10, AKR1C1, ALB, ALDH1A1, ALDH2, AMD1, ANP32A, ANP32B, APEX1, APOA2, APOB, APOC1, APOE, ASGR2, ASNS, ATF4, ATIC,
ATP5MG, ATP5MK, ATRAID, BCAT1, BOD1, BOLA3, C19orf48P, C1QBP, C5, CCDC86, CCL20, CDC20, CDK4, CEBPA, CEBPB, CEBPD, CERS2, CFH, CFI, CHAC1, CHCHD10, CHCHD2, CHKA, CNBP, COMMD3,
COPS3, COX6C, CPB2, CTH, CXCL5, CYP1A1, DANCR, DDIT4, DDX21, DDX39A, DDX39B, DHX15, DKC1, DNAJA1, DUSP5, DUSP6, EBNA1BP2, EBPL, EEF1A1, EEF1A1P9, EEF1B2, EEF2, EIF1, EIF3E, EIF3K,
EIF4EBP1, EIF6, EPRS1, ERH, ERP29, ETFA, FAM162A, FBL, FGA, FGB, FGG, FGL1, FLRT3, FOXA3, FOXQ1, FTH1, FTL, GAPDH, GARS1, GAS5, GC, GGCT, GOLM1, GOT1, GSTA1,
GSTO1, GYG1, H2AZ1, H2BC12, H4C3, HAX1, HEXB, HINT1, HINT2, HMGB1, HMGN2, HMOX1, HSPA1A, HSPA1B, HSPA5, HSPA8, HSPH1, IARS1, ID1, IDH1, IMPDH2, INPP1, ITIH2, KARS1, KHDC4,
KLF5, LAP3, LAPTM4B, LSM4, LTAP1, LYZ, MAL2, MAN1A1, MANF, MARS1, MCM2, MGST1, MIX23, MLEC, MMADHC, MRPL37, MRPS35, MTHFD2, MYC, NARS1, NDUFA13, NDUFAB1, NEU1, NFIL3, NFKBIZ,
NME1, NME1-NME2, NONO, NOP56, NOP58, NPM1, NQO1, NTS, ODC1, PABPC1, PABPC3, PCK2, PCNA, PFDN2, PFKM, PHB2, PHGDH, PLIN2, POLR2G, PPA1, PPIB, PPP1R15A, PPT1, PRDX4, PRDX6,
PRMT1, PRPF19, PSAT1, PTGES3, PTGR1, PTTG1, RAB10, RACK1, RBM4, RBP4, RCN1, REEP6, RPF2, RPL10A, RPL12, RPL13A, RPL13AP6, RPL17, RPL18AP3, RPL19, RPL22L1, RPL23, RPL24, RPL26L1, RPL27,
RPL29, RPL3, RPL30, RPL32, RPL34, RPL35, RPL36, RPL36A, RPL37, RPL37A, RPL39, RPL41, RPL5, RPL8, RPL9, RPLP0, RPLP0P6, RPLP1, RPS12, RPS17, RPS18, RPS2, RPS21, RPS29, RPS3A,
RPS4X, RPS6, RPS6KA3, RPS7, RPS8, RPS9, RPSA, RRS1, RSL24D1, S100P, SAT1, SCGN, SEC61G, SEPHS2, SERBP1, SERPING1, SET, SETP4, SHMT2, SLC18B1, SLC1A5, SLC25A33, SLC25A5, SLC38A1, SLC38A2,
SLC3A2, SLC43A1, SLC7A2, SNHG1, SNHG15, SNHG29, SNHG32, SNHG8, SNRPB, SNRPD1, SNRPF, SNRPG, SPCS2P4, SPINK1, SRM, SRXN1, STOM, STOML2, TFRC, TIMM10, TIPARP, TMA7, TMEM126A, TMEM147, TMX2,
TOMM20, TOMM5, TOMM7, TPT1, TRIB3, TSPAN13, TSPAN8, TTR, TXNIP, UBE2S, USP1, WARS1, WDR12, XBP1, XPOT, YARS1, YIF1A, YTHDF2, ZFAND2A, ZFAS1

Down-regulated or lower (305):
ACAT2 ACLY ACOT9 ACOX3 ACTB ACTG1 ACTN1 ACTN4 ACTR3 ACVR1 ADD1 ADI1 ADM AIDA AKR1B1 ALDOA ANLN ANO6 ANXA2 ANXA2P2 ANXA3 ANXA5 ANXA7 AOPEP AP1M2
AP2M1 ARHGEF18 ARPC5 ATP2B1 BAMBI BIRC2 C12orf75 CALD1 CAP1 CAPN2 CAPNS1 CAPZB CAV2 CAVIN1 CCN1 CCN2 CCND1 CD24 CD59 CDC42 CDH2 CEMIP2 CFL1 CIB1 CLDN1
CLDN6 CLTB CLTC CLTRN CNN1 CNN2 CNN3 COL2A1 COL5A2 CORO1C CSRP1 CSRP2 CTSE CTSH CXXC5 DAD1 DAG1 DBI DBN1 DCAF6 DDB1 DHCR7 DKK1 DPP3 DSTN
DYNC1I2 DYNLT1 EIF5 ELP1 EMP3 ENAH FABP5 FAM171A1 FDFT1 FDPS FHL2 FLNA FLNB FLNC FN1 FURIN FZD5 GJA1 GLIPR1 GNAS GPX1 GPX3 GPX4 GSDME GSTP1
GTF2IP1 HACD2 HDGF HEG1 HIF1A HMGN1 HNRNPA1P10 HNRNPA3 HSD17B11 HSP90AA1 HSPA2 HSPB1 HSPG2 IDI1 IFNGR2 IFT25 IL18 IL32 ILK INAVA IQGAP1 ITGAV JAK1 JPT1 KDM2A
KIAA1191 KPNA2 KRT18 KRT19 KRT8 KTN1 LAMA5 LAMC1 LDHA LGALS3 LIN28B LINC02381 LOC100505937 LOC100507507 LOXL4 LRRC8A MAP4K4 MAP7D1 MAPK6 MAPRE1 MATN2 MGST3 MICAL2 MLLT11 MORF4
MORF4L1 MRFAP1 MT-CO1 MT-CO2 MT-ND2 MT1E MT1F MT1HL1 MT2A MTCH1 MTTP MYADM MYH9 MYL12A MYL12B MYL6 MYL9 NBPF10 NBPF11 NBPF14 NBPF15 NCF2 NCOA4 NES NINJ1
NIPSNAP1 NOTCH2 NPLOC4 NPNT NPPB NPTN NUAK1 NXN OLFML2A OLFML3 ORMDL2 OSBPL9 P3H2 PALLD PDCD6IP PDLIM1 PEG10 PFDN5 PFN1 PGAM1 PIEZO1 PKM PLS3 PLSCR3 POLR2J
PON2 PPL PPP1CA PPP1CC PRAG1 PRDX1 PRSS23 PSMA1 PSMA2 PSMA4 PSMB7 PSMC1 PSMC6 PSMD1 PSMD2 PSMD3 PTTG1IP QARS RAB31 RAI14 RAN RGPD4 RHOA RHOC RHOD
RPL23A RPL36AL RPL4 RTL8C RTN4 S100A10 S100A11 SARAF SDC4 SELENOM SELENOW SERPINA1 SF3B1 SGK1 SH3BGRL3 SLC25A3 SLC7A5 SLC7A7 SMAD7 SMS SNAPIN SNX7 SOD1 SRP14 SRP9
SRSF2 SSR2 ST13 STAU1 SUB1 TAGLN TAGLN2 TALDO1 TAX1BP3 TCAF1 TCIRG1 TGFBI TIMP2 TIMP4 TM2D2 TMBIM1 TMBIM6 TMEM45A TMEM50A TMSB10 TMSB4X TNFRSF21 TNS3 TPM1 TPM4
TRAM1 TUBA1A TUBA1B TUBA1C TUBB TUBB3 TUBB4B TUBB6 TUFT1 TXNRD1 UACA UBA52 UBB UBD UBE2V1 UBL3 UCA1 UCHL1 UCP2 UFD1 VAMP3 VCL VCP VIL1 VIM
VTN WDR1 YWHAQ YWHAZ ZYX

Study: GSE20948
